Organism: Homo sapiens
Source: Enrichr library LINCS L1000 Chem Pert
Set type: genes differentially expressed after treatment with a drug or compound
Resource: https://clue.io/

Up-regulated or higher (128):
- ADCYAP1 (adenylate cyclase activating polypeptide 1)
- AGO2 (argonaute RISC catalytic component 2)
- AK2 (adenylate kinase 2)
- AMDHD2 (amidohydrolase domain containing 2)
- ANGPT2 (angiopoietin 2)
- AP2S1 (adaptor related protein complex 2 subunit sigma 1)
- APOE (apolipoprotein E)
- APOOL (apolipoprotein O like)
- AQP1 (aquaporin 1 (Colton blood group))
- ARHGAP28 (Rho GTPase activating protein 28)
- ARHGAP33 (Rho GTPase activating protein 33)
- ARHGAP35 (Rho GTPase activating protein 35)
- ARID5B (AT-rich interaction domain 5B)
- ARIH1 (ariadne RBR E3 ubiquitin protein ligase 1)
- ATP11A (ATPase phospholipid transporting 11A)
- ATP1A1 (ATPase Na+/K+ transporting subunit alpha 1)
- ATP5F1D (ATP synthase F1 subunit delta)
- BCL6 (BCL6 transcription repressor)
- BCR (BCR activator of RhoGEF and GTPase)
- C11orf71 (chromosome 11 open reading frame 71)
- C1QA (complement C1q A chain)
- C1QB (complement C1q B chain)
- CACNG5 (calcium voltage-gated channel auxiliary subunit gamma 5)
- CASP10 (caspase 10)
- CAV2 (caveolin 2)
- CCDC59 (coiled-coil domain containing 59)
- CCDC81 (coiled-coil domain containing 81)
- CCNC (cyclin C)
- CCND3 (cyclin D3)
- CDC42 (cell division cycle 42)
- CDKN1C (cyclin dependent kinase inhibitor 1C)
- CEACAM21 (CEA cell adhesion molecule 21)
- CEP76 (centrosomal protein 76)
- CERS4 (ceramide synthase 4)
- CFH (complement factor H)
- CHMP1B (charged multivesicular body protein 1B)
- CLTB (clathrin light chain B)
- CNPY2 (canopy FGF signaling regulator 2)
- COL5A3 (collagen type V alpha 3 chain)
- COL6A1 (collagen type VI alpha 1 chain)
- COPZ2 (coat protein complex I subunit zeta 2)
- CORIN (corin, serine peptidase)
- CREB1 (cAMP responsive element binding protein 1)
- CSNK2A1 (casein kinase 2 alpha 1)
- CYP51A1 (cytochrome P450 family 51 subfamily A member 1)
- DHRS7 (dehydrogenase/reductase 7)
- DPM2 (dolichyl-phosphate mannosyltransferase subunit 2, regulatory)
- DSG2 (desmoglein 2)
- DTL (denticleless E3 ubiquitin protein ligase adapter)
- DUS4L (dihydrouridine synthase 4 like)
- DYNC1LI2 (dynein cytoplasmic 1 light intermediate chain 2)
- EDA (ectodysplasin A)
- EGF (epidermal growth factor)
- EMC7 (ER membrane protein complex subunit 7)
- EPB41L3 (erythrocyte membrane protein band 4.1 like 3)
- EPS15 (epidermal growth factor receptor pathway substrate 15)
- EPS8L1 (EPS8 signaling adaptor L1)
- ERAP1 (endoplasmic reticulum aminopeptidase 1)
- ESR1 (estrogen receptor 1)
- FOXC2 (forkhead box C2)
- FZD3 (frizzled class receptor 3)
- GAPVD1 (GTPase activating protein and VPS9 domains 1)
- GOLGA1 (golgin A1)
- GPR107 (G protein-coupled receptor 107)
- GPR22 (G protein-coupled receptor 22)
- GRIN2A (glutamate ionotropic receptor NMDA type subunit 2A)
- GTF2H2B (general transcription factor IIH subunit 2B (pseudogene))
- GZMA (granzyme A)
- HIPK3 (homeodomain interacting protein kinase 3)
- HNF4G (hepatocyte nuclear factor 4 gamma)
- HOMER2 (homer scaffold protein 2)
- HOXA1 (homeobox A1)
- HSF1 (heat shock transcription factor 1)
- HSPH1 (heat shock protein family H (Hsp110) member 1)
- IDH3B (isocitrate dehydrogenase (NAD(+)) 3 non-catalytic subunit beta)
- IGHM (immunoglobulin heavy constant mu)
- IL16 (interleukin 16)
- ITGA2B (integrin subunit alpha 2b)
- ITGA4 (integrin subunit alpha 4)
- JPT2 (Jupiter microtubule associated homolog 2)
- KCNK1 (potassium two pore domain channel subfamily K member 1)
- LDAH (lipid droplet associated hydrolase)
- LOXL3 (lysyl oxidase like 3)
- MELK (maternal embryonic leucine zipper kinase)
- METTL16 (methyltransferase 16, RNA N6-adenosine)
- NABP1 (nucleic acid binding protein 1)
- NOS3 (nitric oxide synthase 3)
- NPTN (neuroplastin)
- NRF1 (nuclear respiratory factor 1)
- PAGR1 (PAXIP1 associated glutamate rich protein 1)
- PHKB (phosphorylase kinase regulatory subunit beta)
- PKP3 (plakophilin 3)
- PLGRKT (plasminogen receptor with a C-terminal lysine)
- PLPBP (pyridoxal phosphate binding protein)
- PNLIPRP2 (pancreatic lipase related protein 2 (gene/pseudogene))
- POLR1C (RNA polymerase I and III subunit C)
- PPIL2 (peptidylprolyl isomerase like 2)
- PPP2R5C (protein phosphatase 2 regulatory subunit B'gamma)
- PRCP (prolylcarboxypeptidase)
- PSMA2 (proteasome 20S subunit alpha 2)
- PTPRF (protein tyrosine phosphatase receptor type F)
- PWP1 (PWP1 homolog, endonuclein)
- RAD50 (RAD50 double strand break repair protein)
- RAD51C (RAD51 paralog C)
- RAP1GAP (RAP1 GTPase activating protein)
- RNGTT (RNA guanylyltransferase and 5'-phosphatase)
- RPL28 (ribosomal protein L28)
- SGF29 (SAGA complex associated factor 29)
- SLC35A1 (solute carrier family 35 member A1)
- SPEN (spen family transcriptional repressor)
- STUM (stum, mechanosensory transduction mediator homolog)
- SYK (spleen associated tyrosine kinase)
- TAF1A (TATA-box binding protein associated factor, RNA polymerase I subunit A)
- TBC1D1 (TBC1 domain family member 1)
- TBXA2R (thromboxane A2 receptor)
- TCP10L3 (t-complex 10 like 3 (pseudogene))
- TGFB2 (transforming growth factor beta 2)
- TPI1 (triosephosphate isomerase 1)
- TSKU (tsukushi, small leucine rich proteoglycan)
- UBE2C (ubiquitin conjugating enzyme E2 C)
- UBQLN2 (ubiquilin 2)
- XPNPEP1 (X-prolyl aminopeptidase 1)
- ZBTB3 (zinc finger and BTB domain containing 3)
- ZNF16 (zinc finger protein 16)
- ZNF512B (zinc finger protein 512B)
- ZNF862 (zinc finger protein 862)
- ZNF91 (zinc finger protein 91)
- ZWILCH (zwilch kinetochore protein)

Down-regulated or lower (107):
- GFPT1 (glutamine--fructose-6-phosphate transaminase 1)
- FAM53B (family with sequence similarity 53 member B)
- CCN2 (cellular communication network factor 2)
- DCP1A (decapping mRNA 1A)
- ADAM20 (ADAM metallopeptidase domain 20)
- MAPKAPK2 (MAPK activated protein kinase 2)
- RUVBL1 (RuvB like AAA ATPase 1)
- ATP7A (ATPase copper transporting alpha)
- CASKIN2 (CASK interacting protein 2)
- LPGAT1 (lysophosphatidylglycerol acyltransferase 1)
- ATP9A (ATPase phospholipid transporting 9A)
- TMCO1 (transmembrane and coiled-coil domains 1)
- BHLHE40 (basic helix-loop-helix family member e40)
- CDKL3 (cyclin dependent kinase like 3)
- NOSIP (nitric oxide synthase interacting protein)
- BNIP3L (BCL2 interacting protein 3 like)
- COPB2 (coat protein complex I subunit beta 2)
- CNOT3 (CCR4-NOT transcription complex subunit 3)
- CSPG4 (chondroitin sulfate proteoglycan 4)
- SLF2 (SMC5/6 complex localization factor 2)
- ATP2B3 (ATPase plasma membrane Ca2+ transporting 3)
- IGFBP1 (insulin like growth factor binding protein 1)
- ITSN2 (intersectin 2)
- ANK2 (ankyrin 2)
- AKR1C1 (aldo-keto reductase family 1 member C1)
- DENR (density regulated re-initiation and release factor)
- CACNB2 (calcium voltage-gated channel auxiliary subunit beta 2)
- CDK9 (cyclin dependent kinase 9)
- KDR (kinase insert domain receptor)
- CCNK (cyclin K)
- CAT (catalase)
- HFE (homeostatic iron regulator)
- HNRNPL (heterogeneous nuclear ribonucleoprotein L)
- B3GALT1 (beta-1,3-galactosyltransferase 1)
- SLC75A1 (solute carrier family 75 member 1)
- ADCK2 (aarF domain containing kinase 2)
- GFI1 (growth factor independent 1 transcriptional repressor)
- CLDN11 (claudin 11)
- RNPS1 (RNA binding protein with serine rich domain 1)
- PLEKHH3 (pleckstrin homology, MyTH4 and FERM domain containing H3)
- CLPP (caseinolytic mitochondrial matrix peptidase proteolytic subunit)
- PIN1 (peptidylprolyl cis/trans isomerase, NIMA-interacting 1)
- CDK7 (cyclin dependent kinase 7)
- ALX4 (ALX homeobox 4)
- EVA1B (eva-1 homolog B)
- PLS1 (plastin 1)
- PPOX (protoporphyrinogen oxidase)
- BMP8B (bone morphogenetic protein 8b)
- CSTF1 (cleavage stimulation factor subunit 1)
- HAND2 (heart and neural crest derivatives expressed 2)
- GNAS (GNAS complex locus)
- CD24 (CD24 molecule)
- ALOX5AP (arachidonate 5-lipoxygenase activating protein)
- PFKL (phosphofructokinase, liver type)
- ABCG1 (ATP binding cassette subfamily G member 1)
- CADM4 (cell adhesion molecule 4)
- SATB1 (SATB homeobox 1)
- DYNC2LI1 (dynein cytoplasmic 2 light intermediate chain 1)
- FRMPD4 (FERM and PDZ domain containing 4)
- DPF2 (double PHD fingers 2)
- ABL1 (ABL proto-oncogene 1, non-receptor tyrosine kinase)
- CCDC144A (coiled-coil domain containing 144A)
- FBXO38 (F-box protein 38)
- AIPL1 (AIP like 1 HSP90 co-chaperone)
- CAPN3 (calpain 3)
- AJAP1 (adherens junctions associated protein 1)
- CYLD (CYLD lysine 63 deubiquitinase)
- EHMT1 (euchromatic histone lysine methyltransferase 1)
- HBQ1 (hemoglobin subunit theta 1)
- EPX (eosinophil peroxidase)
- KIF14 (kinesin family member 14)
- AKAP1 (A-kinase anchoring protein 1)
- HGFAC (HGF activator)
- TRIM2 (tripartite motif containing 2)
- BNC2 (basonuclin zinc finger protein 2)
- DECR2 (2,4-dienoyl-CoA reductase 2)
- EXOC2 (exocyst complex component 2)
- APOL5 (apolipoprotein L5)
- CLCN3 (Cl-/H+ antiporter 3)
- BMP7 (bone morphogenetic protein 7)
- HOXD11 (homeobox D11)
- DOCK6 (dedicator of cytokinesis 6)
- ILK (integrin linked kinase)
- LBR (lamin B receptor)
- KCNH1 (potassium voltage-gated channel subfamily H member 1)
- CYP11A1 (cytochrome P450 family 11 subfamily A member 1)
- IGFBP6 (insulin like growth factor binding protein 6)
- TAT (tyrosine aminotransferase)
- CTSE (cathepsin E)
- ATXN7L1 (ataxin 7 like 1)
- LYRM1 (LYR motif containing 1)
- TASOR (transcription activation suppressor)
- ACAT1 (acetyl-CoA acetyltransferase 1)
- CLEC4M (C-type lectin domain family 4 member M)
- ERLIN2 (ER lipid raft associated 2)
- CTTN (cortactin)
- AASDHPPT (aminoadipate-semialdehyde dehydrogenase-phosphopantetheinyl transferase)
- CENPN (centromere protein N)
- CROCCP3 (CROCC pseudogene 3)
- ADD3 (adducin 3)
- DAG1 (dystroglycan 1)
- PIK3R4 (phosphoinositide-3-kinase regulatory subunit 4)
- MAGOHB (mago homolog B, exon junction complex subunit)
- PRR5 (proline rich 5)
- COIL (coilin)
- CASP10 (caspase 10)
- ABHD6 (abhydrolase domain containing 6, acylglycerol lipase)

Set: CPC001 PC3 24H-digoxin-10.0
